Organism: Homo sapiens
Source: Enrichr library Sciplex Drug Perturbation Signatures 2025
Set type: genes differentially expressed after treatment with a drug or compound
Resource: https://jaspar.elixir.no/

Up-regulated or higher (500):
ARHGAP21, COX8A, CPNE4, NQO1, LCMT1, LEPROT, EXOC2, NRDC, PUM3, CAMSAP1, SCD, ERBIN, SFPQ, DYM, GPX2, TNS3, PPP6R3, TMEM51, MBD4, SANBR, GCLM, S100A10, ABCC2, MACF1, YWHAB,
EGLN1, KDELR1, VPS25, CCT7, PRPF40A, GCNT2, EEPD1, STAT3, IFT81, TKT, USH1C, M6PR, FAT3, TRAPPC8, SCARB2, CALM2, DIAPH3, ACTN1, PHGDH, CNNM1, SNRPB, UGDH, SLC75A1, CFH, SMC4,
DFFA, ST3GAL2, ZNF496, PEX26, ICMT, SLC16A5, GOT2, GON4L, ARPC2, HSPE1, YBX3, ABTB3, PDGFD, MTFR1, ANXA2, NIBAN2, UBB, LDAH, ARHGAP29, ERCC4, ACSL3, TM4SF1, SPAST, FRMD5, PNKD,
VDAC1, SEPTIN7, THOC7, WDR33, MAP3K1, MAP3K5, AK1, WDR1, DST, PBRM1, IGF2BP1, NF1, EREG, CCT3, ARMC2, CCDC88A, SLC7A7, GALNT14, SMYD4, LGR4, ZFAND6, TARS3, RTN3, ANP32A, SREBF2,
NPAS2, SLC7A11, ACTN4, CD81, PJA2, PRR11, FBXO11, HEXIM1, SHMT1, RPL37A, PIP5K1A, GRAMD1B, PIGL, MPG, PBX1, CNTN1, VCP, DENND4A, CLOCK, HM13, VTI1A, DIP2B, TOM1L2, DHX9, MTG2,
FXR1, PSME4, CBL, NTRK3, H3-3B, COX10, EDEM2, NPLOC4, DNM1, GPRC5A, ACTR3, PDE10A, SSRP1, RNF43, PLCE1, LRP6, FAF2, SYNPO, MIS18BP1, PARN, DAPK1, PPIB, ST3GAL3, VARS1, AP3B1,
PHF19, TPD52L1, LYPLA1, RNF213, AAK1, ELOVL1, DLGAP5, PRPSAP2, NSD3, MTA3, KIF22, UBA1, NCLN, RBM28, PPP1R12C, ERC1, MUSK, TXNRD1, PELI2, AHCYL2, PHF2, FOXN2, TUBB, PPP2R5E, COX4I1,
FTH1, PGRMC1, RAB11FIP1, CHLSN, AFG2A, PRRC2C, GTF3C1, RNF157, COL5A2, SEC14L1, PRKAA2, METTL16, TAF3, ANXA1, UBL4A, MAP7, CPEB2, NCOA3, ICE2, HIF1A, SLC44A1, DNAH14, EPB41L4A, CAMKMT, CEP83,
SMOX, TBC1D16, MTDH, MELTF, DUT, GDNF, MYLK, YAF2, AVEN, PTDSS2, SMARCC2, NPM1, TGOLN2, SNX13, CNOT2, CAPZA2, SCARA5, XPO6, PLPP1, NHERF1, TTC23, ALDH3A1, DERL2, GGA2, UBE2R2,
KRT81, ACTR2, LTBP1, TRAM1, RBM47, CLN6, RNLS, TMBIM6, DENND5B, MARCHF6, GOLGA1, IGFBP4, MRPS35, YWHAG, MYO9A, HP1BP3, AKR1B1, NPRL3, SLC3A2, BASP1, PFN1, WASL, BTN3A3, AGFG1, HNRNPL,
TENT4A, RNASE3, ANTXR1, PEG10, NUDT19, LPCAT1, S100A4, RAD51B, WNT7B, KIF2A, ROCK2, MGST3, DPYSL2, WWC1, SINHCAF, SPC25, CYFIP1, ACACA, LDHB, PLEKHB2, FLYWCH1, B4GALT5, SGMS1, ITFG1, CLIC1,
MGST1, BRCA1, DNAJA1, FRMD3, KRT8, FARS2, IDH3B, AKR1C2, CEMIP2, BRIP1, GLIS3, CASP8AP2, PPME1, PRDM2, ACTR1A, TMCC1, CDC50A, NRCAM, NBPF15, RALA, PIEZO2, RRBP1, KIF21A, TTLL10, RNASE12,
MRPL21, ENO1, FANCL, SLC7A1, DEPDC5, NUP88, DCAKD, ZNF148, CCM2, PITPNM2, DGAT1, SAMD8, PPTC7, USP22, COLGALT1, SCAF11, EPAS1, PKN2, TUFM, MYO19, SIPA1L3, ANLN, KIF3C, CMTM7, GATAD2B,
ZFR, RCOR3, MED13L, ATP1B1, CHML, JOSD2, ST7L, NDC1, SHLD2, CCND1, OAZ1, NOP58, MELK, TPI1, BMP6, CUL3, ZNF281, RBBP6, EPHX2, MTHFD1, NOC3L, ZSWIM6, LYRM4, RPL27, EPHX1,
FAU, TMTC3, TM4SF18, PDE4B, NRF1, GRB14, ID3, SMG5, LRPPRC, THRA, GORASP2, REST, CGGBP1, MRPL13, SMG1, NR6A1, PLEC, USP15, CENPF, TEAD1, ASPM, CAP1, CSE1L, CUL2, GPRIN3,
ECPAS, TAF2, RYK, JMJD1C, WNK1, ATRX, SMYD3, ZDHHC20, DNAJC7, LARP1, SRPK1, FBXO17, DCBLD2, URB1, SMIM44, NUMB, EZH2, NIN, RPLP1, GOLGA4, MAGI2, HSPA8, ARHGAP11B, CALM1, KPNA3,
CD44, BDP1, NCOA6, ZNF680, SMARCA5, KRT18, GAPDH, ADNP, MAGI3, SPIDR, PMEPA1, DNASE1, EEF2, HSP90AB1, CLIP2, GTF2H3, PRKACB, PTEN, FAM13B, ABCC1, GCN1, MAP3K20, CREM, PPFIA1, UBA52,
DIDO1, PIK3CB, CLSPN, CHORDC1, MYH9, KCNH8, POLR1A, CMIP, TBCA, ARHGAP5, PKM, PLCH1, HSP90AA1, SENP1, MTPN, CYB5B, NCKAP1, GLCE, HACD1, TBC1D5, BAZ1B, EIF3A, TOR1AIP2, ZMYM2, PLD5,
SUPT5H, MBNL1, ANAPC16, QNG1, UBR3, PHF21A, SERGEF, TCF3, CXXC1, SNX8, MLEC, GPATCH4, CCT4, KDM2A, TSC1, NCKAP5, UBE2O, UTP20, ARL6IP1, ZNF777, HNRNPD, CDK6, PDE4D, HDGF, RAB10,
NSMCE4A, COP1, BCL3, FAM222B, POLA1, SET, ALDH1A1, AKR1C3, ETV4, RBBP5, PTMS, TBCD, AKR1B10, CHST11, RFX7, KCMF1, ASXL2, AKR1C1, NCAPD2, LEPROTL1, GNPTAB, LARS2, FUBP1, MAP2K1, UBXN4

Down-regulated or lower (500):
SLC39A11, ARHGAP12, YWHAE, TSG101, UBR5, VPS54, SMURF2, HSP90B1, PRKAA1, MED25, CSNK2A2, CLSTN1, PSMD8, SIPA1L1, GRB2, DLGAP4, SUSD6, AUTS2, PDE3A, DNAAF9, BCAS3, TBCK, SLC25A16, KATNBL1, ITGB1,
RBM3, MUC5B, CAPNS1, MLLT3, RBM26, LGSN, RBMS1, FGG, ANK3, USP3, SEC31A, ARIH1, SEPTIN6, ARFGEF1, PSEN1, MUC5AC, KLHDC10, ATP2A2, R3HDM1, GPCPD1, RBM23, UCHL1, ABCC3, PARD3B, DOCK5,
KIF13A, MKLN1, ANXA4, INTS6, BCAS1, EPS8, PTTG1IP, PSME3IP1, BTBD9, MAP2K4, TOP2A, SQSTM1, ZMYM4, EFNA5, HIP1, SBF2, USP36, NBEAL1, TAOK3, ACAP2, RREB1, SOS1, SFXN1, LDLRAD4, SLC38A9,
SH3KBP1, RPS6KA3, SCFD1, MYO1D, LTBP3, CAMK1D, PPHLN1, SRRM1, SERINC3, TNPO1, SSR1, KMT2C, HIPK2, MRPS27, SLC12A2, SFTPA2, LPGAT1, PAFAH1B1, LRMDA, CACNA1D, RPL13A, PCDHB16, NFIA, RPL28, CLIP4,
SHANK2, TRA2A, CCDC91, LRP10, LGMN, ASXL1, PHKB, TMOD3, NR1D2, ARFGEF2, UEVLD, SLC25A37, BICC1, SPPL2A, SNX6, DPP9, RASEF, R3HDM2, MKI67, CA12, NRP1, FAM168B, TTC3, FLNA, GRINA,
UBE2E2, NCOA1, CCDC125, CEP95, CTSD, PPP1R9A, YEATS2, PTGS2, SYT17, FNDC3A, AFDN, DDAH1, HSPG2, DNMBP, MYO18A, ATP6V0E1, EPRS1, GALNT15, CATSPERB, TJP1, BAG1, TGM2, UBE2H, ASPH, LRBA,
SPATS2L, VCAN, COPA, POC1B, RAD23B, GMDS, SPIRE1, RPS17, CDC27, CTNNA1, KMT5B, XPO1, SUPT6H, NUDT5, RAI1, PAN3, XIAP, RASAL2, FCHO2, SAP30BP, TESC, PAPPA, BMPR1B, RNF19A, HNRNPH1,
PPP4R3A, ELF2, INPP4A, REV1, ARHGEF28, NDUFB10, ANKRD30A, SUCO, JPT1, SPATS2, VPS35L, MLPH, ANKRD27, EP300, WDR26, SETBP1, ITFG2, ABI2, INO80, PRICKLE2, NOVA1, VEZT, APBB2, SEMA3C, USP32,
SLC33A1, POLR2A, MIA2, SOX9, HERC4, CCNI, SMOC1, THSD7A, ZNF652, RPL36, FOXP1, ARSL, NHSL1, ZCCHC7, AKT3, ITGB4, FCGBP, DPYD, IQGAP1, RAP1GAP2, SNRNP70, JUP, NFAT5, MMS19, MTCL2,
MMAB, PHKA2, PSD3, RPL18, TPCN1, MAP3K14, SLTM, GFPT1, CRTC3, ERRFI1, COG5, MINDY2, RAB7A, DNAJC1, SLK, RNF145, ATP6V1E1, REEP3, SLX4IP, TSC22D1, ATP6V0A1, NCOR2, YAP1, EEF2K, ZBTB20,
ANAPC5, SDCCAG8, TAOK1, SLC22A3, PCDH9, HNRNPUL1, TFPI, PSMF1, FGA, KIF1B, ARHGAP26, HSPA9, ABLIM1, G3BP2, DHDDS, ETF1, CERS6, RERE, ATM, OSBPL9, ABTB2, BCL2L1, RIN2, GRID1, NR2C1,
FIGN, SPTBN1, GLE1, RABEPK, SLCO3A1, GLG1, EPN2, NR4A1, KANSL1, PPP4R1, CYBA, QRICH1, CORO2A, FBH1, GALNT1, YWHAQ, ZFHX3, STX8, MACROD2, MAP3K9, SHLD1, PCM1, RPL11, FOSL1, IGFBP3,
GALNT10, MTCH2, OGA, GNB5, FHIT, ABHD2, MYO10, RPS28, RPS16, FUS, NUCB1, VAMP2, CREB3L2, LARGE1, GOLGB1, ALDH3A2, BIRC6, ACYP2, PLEKHA1, CARHSP1, MAP4, USP9X, SREBF1, ROBO1, YME1L1,
INTS1, THSD4, UBE4A, LIPH, STX5, UBE2D2, PTPRF, PVR, GBE1, UACA, SLC25A21, RASA2, CNTNAP3B, KRCC1, WWOX, ESYT2, ERI3, FNDC3B, SECISBP2, GOLM1, IGF2BP3, FAM107B, YIPF4, SEMA3A, SEPTIN9,
PTK2, DCAF10, UBAP2, ABCC4, MYOF, CP, TBC1D22A, RPL23, USP34, RORA, BAIAP2L1, KIAA1191, CEP112, IDE, ATP8B1, MAP4K3, IGF2BP2, SETDB1, GARNL3, LLGL2, CMTM4, PCSK5, ATP6AP1, RHPN2, HDGFL3,
P3H4, SLC30A5, CEP290, PTER, RAB3GAP1, PARD3, PECR, RPN2, EHBP1, IRS2, PCNX1, GPATCH2L, UBE2Q2, PCED1B, AGR2, FBXO42, PDXK, DBT, RPL26, NHP2, CLU, TBC1D23, ZNF609, ELOVL6, INPP4B,
EPC1, WSB1, ABHD3, FN1, TRERF1, BAZ2A, VPS13C, MYADM, CORO1B, RNF130, EXT1, ZMYND8, RAI14, XPO7, RBM20, DHRS3, MON2, MTUS1, PDS5A, CSGALNACT1, BLVRB, MCU, PPM1B, GSTP1, RPS29,
CLYBL, PPM1D, ZBTB4, RBM6, RABGAP1L, POLR2B, PATJ, POLE2, CLIP1, SMARCA1, MRTFA, ST6GAL2, ACOT9, BSG, GPATCH8, CCDC57, SUMF1, PTPRK, STK38, ATP2B1, GAPVD1, TP53, PTPRJ, AXL, SPECC1,
PAWR, SLC2A3, FAT1, LSM14A, PDLIM5, XRN1, MEIS3, NAP1L1, TFCP2, RHOBTB1, KDELR2, ITSN2, TMEM65, USP53, TM9SF3, SMC6, VPS72, VMP1, ARID4B, SMAD2, EIF2AK3, TANK, MFHAS1, PPP1R13B, CPT1A,
ARMH3, DEAF1, HDLBP, TRPM7, GCFC2, CCNY, TRIM24, WDR44, ST3GAL1, HSD17B11, EIF4G3, NECTIN2, RPS3, PITPNC1, LARS1, SRBD1, ZNF704, MAP1B, NGLY1, STXBP5, HNRNPM, LAMB1, NTN4, TMED8, GRN

Gene set: A549 JNJ-26854165 100NM 24H
